Gene list: 6hr TNF alpha
Species: Rattus norvegicus
Database: Enrichr library TG GATES 2020
Set type: genes differentially expressed in rat or human cells and tissues after a compound
Resource: https://toxico.nibiohn.go.jp/english/

Genes (612):
Sertad3, Elovl2, Flot2, Galnt11, Kynu, C8h15orf61, Ptprc, Tshz1, Igfals, Zbtb20, Fer1l5, Traf6, Tlr2, Sirpa, Il33, Sec14l2, Tcea3, Mmp15, Ctdspl2, Entpd5, Cyfip2, Lrrc59, Sec16a, Clec4f, Casp3,
Litaf, Pkn1, Ptgr1, Tex264, Coq10a, Slc4a4, Ctps1, Mad1l1, Slc2a2, Eif3a, Fam89a, LOC102554026, PRSS43, Tmem184c, H6pd, Gbp2, Pctp, Lamc2, Kyat1, Chmp4c, Ubn1, Cptp, Dpp4, Crat, Nop16,
Ints2, Slc39a10, Tifa, Scly, Ttc36, Clec2d2l2, Epha2, Cyp2a1, Stx18, Lrrc8e, Napsa, Tpp2, Bcar3, Nherf1, Ube2g2, Lrp5, Sult1e1, Actmap, Fahd1, Selenbp1, Pxmp4, Cadps2, Osbpl1a, Tom1l2, Akap8l,
Kif16b, Polg2, Adra1b, Nars1, Pals2, Ptgis, Pank1, Mpdz, Tubb6, E2f4, Ntng1, Cldn10, Spryd3, Dcaf11, Nr5a2, C15h14orf119, Akr1c3, Tnfrsf21, Slc39a8, Fbn1, Sord, Xdh, Eps8l2, Pcmtd1, Slc26a1, Gga2,
Zfp287, Colec12, Psmb9, Cald1, Egr1, Tars1, Sesn3, Rab11fip4, Cd38, Stn1, Tbc1d31, Sugt1, Csgalnact1, Sall1, Ppp1r3b, Pkp4, Popdc2, Gbp7, Ascc3, Kiaa0232, Acacb, Ugt2b34, Tent5c, Nck2, Reg3b,
Pls3, Mgll, Klrg1, Gas5, Nr1i3, Itga1, Abcg5, Sox6, Fxr1, Ddx19b, Lbp, Steap3, Slc13a5, Aco1, Neu2, Bzw2, Agtpbp1, Hsp90b1, Cndp1, Nap1l1, RGD1308143, Ddhd2, Snapc2, Inmt, Srsf4,
Slc25a51l1, Hes6, Abcd3, Glyat, Irak3, LOC102547700, Cobll1, Pa2g4, Eprs1, Nnmt, Cyp8b1, Ndrg2, Trim24, Nmral1, Asph, Ralgps2, Trabd, Sgtb, Siae, Pak1ip1, Acsl1, Il18bp, Mrps2, Reps2, Fchsd2,
Tmem135, Sod2, Afp, Mybbp1a, Rhobtb3, Twf1, Prkra, Slc25a33, Cep164, Rhbdd1, Fn3k, Nectin2, Pgcka1, Gpnmb, Pxylp1, St6galnac3, Srp68, Bmf, Etnk2, Lratd2, Cpped1, Slc22a23, Nsdhl, Shank2, Pnkd,
Sec22b, Serpina3n, Cib2, Fgf1, Akr1b7, Steap4, Grem2, Dram2, Sumf2, Sys1, Rcbtb2, Smurf2, Orm1, Farsb, Ptprd, Smarca2, Pnn, Dsc2, Plpp3, Abcb1a, Deptor, Nfib, Slc60a2a, Tnfaip3, Nav2,
Slc10a2, Mbnl3, Hdhd2, Sectm1b, Jak2, Lhpp, Pcsk5, Atp8b1, Dstl1, Tmem64, Abca1, Phlda2, Acadsb, Fn3krp, Atf2, Coa5, LOC102550246, Rabep1, Pbdc1, Arfgap2, Cyp4a8, Fam13a, Zcchc7, Dcaf6, Bdh1,
Atg13, Afmid, Ca2, Trim2, Nt5e, Aldh3a2, Sybu, Aimp2, Nop2, Prlr, ALDR5, Stim1, Tsc22d3, Snrpa, Nos1ap, LOC102555635, Alpl, Mia3, L3hypdh, Rad23a, Tgm2, Rora, Esrrg, Slc39a14, Swsap1,
Ptpn3, Sh3bp5l, Cyb561, Stat1, Cnpl, Slc9a9, Smoc1, Irf1, Mamdc2, Nus1, Fabp3, Pter, Nat8f4, Pla1a, Elovl5, Slc44a1, Pias3, Mal2, ZNF25, Utp6, Apol11a, Pdk2, Slc39a6, Wdfy2, Lig3,
Fabp4, Galnt2, Veph1, Lactb2, Golm1, Dpy19l4, Slco2a1, Pltp, Adh4, Bbox1, Ackr4, Wfdc3, Slco1a6, St6galnac4, Hectd1, Slc29a1, Gstcd, Pmvk, Dhrs3, Mettl15, Nampt, Lipa, Dynlt3, Wfdc21, Vipr1,
Rdx, Bcl3, Cdip1, Morc2, Pparg, Cxcl9, Chn2, Adipor2, Rmdn2, Rrs1, Card14, Smtnl2, Fzd4, Cd44, Acaca, Wdfy1, Ankrd11, Igtp, Heatr6, Spink1, Fig4, Gcnt2, Ccnd1, Lyz2, Igf2bp3,
Atp2b2, Rxrg, Mims2, Atl3, Gas2, Supt5-rs1, Fbxo46, Ctps2, Ube2q2, Sdf2l1, Gde1, Ccng1, Mthfr, LOC100911498, Vldlr, Calm1, Ugt2b34l1, Rnf152, Hmces, LOC134484068, Lcn2, Sarm1, Tnfrsf1a, Mturn, Stat3,
Cirbp, Txndc5, Me1, Gpm6a, Tlr1, Pklr, Cth, Retreg1, Mcm4, Fcgr3a, Cnksr3, Gpam, Rnd3, Dzip3, Pno1, Il1r1, Slc2a5, Ltbp1, Rufy3, Rrp12, Avpr1a, Bop1, Extl1, Akr1c3l1, Usp28,
Abcg8, Cpt2, Insig2, Paqr7, Hagh, Cyp17a1, Pfkp, Smpdl3b, Fbxo27, Myo18a, Rwdd3, Ube2h, Prxl2c, Fzd1, Ddx21, Slc23a2, Dhodh, Cdk2ap2, Skap2, Odc1, Heatr1, Ablim1, St3gal6, Srpk2, Mvp,
Ftsj3, Mphosph10, Rhobtb1, Arhgap24, Gucy2c, Ubd, Snrnp25, Smim1, Neurl3, Tcf7l1, Tbc1d8b, Stk24, Kctd14, Fam114a1, Hook3, Gclc, Plscr1, C5h1orf210, Creld2, Tbcel, Arhgap26, Nfix, Lsm8, Jpt2, Dab1,
Pkdcc, Aldh1b1, Fmo1, Dpy19l3, Acbd4, LOC102553917, Pigy, Pdia4, Chic1, Elapor1, Irx1, LOC100910424, Rbm47, Hdhd3, Prnp, Rpa1, Sptbn2, Mknk2, Ccdc134, Socs3, Fads1, Gpr68, Gatm, Tmcc3, Fgr,
Acot2, Rbfa, Cxcl12, Ptpn2, Tc2n, Sema4g, LOC100912202, Dipk1a, Il1b, Timp1, Hyou1, Ddx39a, Ostm1, Rab40b, Ankrd44, Nrep, Lonp2, Scpep1, Hsph1, Stap2, Nans, Tcn2, Ceacam1, Mmd2, Myorg,
Setd5, Erlin1, Xpnpep2, Fermt2, Eola1, S1pr2, Pnpla3, Rab30, Plin2, Gas6, Dek, Dyrk2, Prpf4b, Meox2, Cds2, Ppm1k, Gys2, LOC100911030, Fmo4, Eogt, Zfc3h1, Sgsm3, Elovl6, Ncdn, Acvr1c,
Ap1s3, Cyp26b1, Il2rg, Msra, Fcnb, Sfxn5, Foxn3, Ca14, Ankh, Adss1, Mkks, Aplp2, Pdha1, Wars1, Nudt12, Bcl6b, Cd99l2, Nfia, Nadk2, Igfbp1, Akr1e2, Eif2s1, Frmpd4, Cux2, Trim3,
Aspa, Foxp1, St3gal4, S100a13, Pls1, Slc16a12, Thnsl2, Pla2g2d, Apbb2, Amigo3, Cpne8, Cxcl16, Bche, Cask, Galm, Msh3, Il7, Etfbkmt, Adora2b, Thg1l, Cant1, Adgrv1, Slc13a4, Mfsd6, Prkar2a,
Srp54a, Ccl24, Plcb1, Lrp3, Zfand1, Smagp, Ica1, Mro, Pcdh18, Tbl1x, Snx10, Rnf141, Ttc28, St6gal1, Angptl4, Thoc5, Negr1, Yars1, Lrrn4, Akr1c14, Hycc2, Ybey, Atf6, Arhgef10l, Plrg1,
Bbs9, Gjb2, Abhd6, Rtl6, Arfip2, Por, Urad, Aldh1a1, Bhlha15, Hck, Upp1
